Screen: Cell-essential genes in NCI-H2170
Species: Homo sapiens
Database: BioGRID ORCS
Description: To identify gene hits at an FDR < 0.05, ORCS estimated FDRs for the CERES Avana dataset using customized gold-standard positive and negative sets of genes. The custom positive set included genes essential in at least 90% of cell lines in both the CERES Avana dataset (PMID:29083409) and the 10 lines included in Bertomeu et al. (PMID:29038160). The custom negative set included genes essential in zero cell lines from one of the two datasets and in <=10% of the other dataset.
Cells: NCI-H2170 (Lung Squamous Cell Carcinoma Cell Line)
Setup: Timecourse, 21 Days
Phenotype: cell proliferation
Library: Avana (CRISPRn, knockout, Cas9)
Format: Pool, negative selection
Genes scored: 17670
Analysis: CERES
Hit criterion: Score.2 (FDR) < 0.05
Study: Meyers RM (2017), PMID 29083409

Hits (1713):
RAN, POLR2L, BUB3, KIF11, SS18L2, EEF2, CDCA8, ESPL1, PSMA3, GINS2, NEDD1, PCNA, PSMD7, SNRNP200, RUVBL1, RPL37, KPNB1, ETF1, CHAF1B, SNRPB, SARS1, ANKLE2, PSMB3, TBC1D3C, SPC24,
MASTL, SNRPD1, SNRPA1, CDK1, PSMD14, SMU1, DONSON, LSM2, EIF2S1, PSMB6, RBM8A, RNGTT, CDK7, SF3A1, HNRNPK, RPL23, LRR1, SF3B5, TXNL4A, RRM2, RNPC3, PRPF19, POLR3A, RPL11, RPL12,
RPS20, COPB1, MED30, CDC45, MMS22L, INTS3, CDC23, ATP6V0C, CCT3, PRC1, CDC20, RBM22, POLR2E, NUDT21, DNAJC17, NCBP2, PSMB4, RPL4, SNRPF, POLE2, PRELID1, PAFAH1B1, CDC123, PUF60, WDR82,
GEMIN5, YARS1, CDC7, SF3B4, SRSF2, INTS9, AARS1, PSMA6, PRPF8, SNRPE, DDB1, MTBP, TIMELESS, PSMA1, CHMP6, PPWD1, RRM1, WEE1, HAUS1, EIF3A, CDC16, RPA1, DUT, CDC27, SAP30BP,
INTS11, BUD31, DBR1, DYNLRB1, POLR1C, ANAPC11, WDR43, POLR2J, CDC5L, DTL, BCL2L1, PLK1, PSMA5, BUB1B, NCAPG, CCND1, MED11, ATP2A2, FARSB, UBL5, KARS1, POLE, POLR2I, GINS1, EIF2B3,
EIF4A1, VPS25, PSMA4, SUPT6H, XAB2, POLD3, TRMT112, SRBD1, PHF5A, NCBP1, GTF2B, COPB2, POLR2A, CLTC, MED8, MAK16, IK, SF1, POLR2D, FAU, NFS1, SNAPC5, RFC3, SEC61A1, SF3A2,
UTP15, LUC7L3, TARS1, SRSF7, RPS29, CHEK1, PRPF38A, ZMAT2, ATP6V1A, DARS1, DHX37, VCP, CIAO3, PSMA7, RPL27, SBDS, MTREX, POLR2C, PPP1R12A, GUK1, TBC1D3H, RACGAP1, NACA, RFC2, SCAP,
UTP4, ALDOA, ATP1A1, RPL7A, SDE2, RCC1, RPA2, TUBB, SNAPC1, NDC80, SPC25, DDX41, POP5, PRPF31, PSMB5, SFPQ, RPS13, RPS11, ISCU, POLR3H, POLR1A, POLR2B, COPA, CENPW, SRSF3,
XPO1, RPAIN, RPAP1, RPLP0, CPSF1, ECT2, RMP64, TUBGCP2, POLR3B, SNU13, TOP2A, SOD1, RPS15A, EXOSC4, AIRIM, INTS6, CCNA2, SEC13, RPL3, U2AF1, TONSL, SMC4, ZBTB11, SNRNP25, RPL10A,
QARS1, UBTF, AURKB, MAD2L2, YRDC, HSPE1, HNRNPH1, RACK1, NAA50, ANAPC2, PRPF6, DHDDS, MYC, PRPF38B, HAUS5, PELP1, RPS17, SSU72, SNAPC2, HARS1, SF3A3, ARL2, DNM2, RPL14, ACTL6A,
PRIM1, RPL8, CCT4, COPS6, YKT6, RPLP2, BRF2, MFAP1, CENPK, RPL32, TRAPPC8, ZMAT5, BIRC5, EIF5, ECD, TUT1, PSMA2, CHAF1A, NSF, TRNT1, SNRPD2, RPL24, SF3B3, PSMD6, RPL9,
POLR3K, MCM5, SRSF11, CPSF4, MCM7, SBNO1, YJU2, POLR2G, PSMD4, IMP3, RSL24D1, NIP7, RPL7, CWC22, ATP6V0B, ATP6V1G1, ANAPC4, LTO1, GPN3, GTF2A2, ERH, ATP6V1B2, MCM2, RPS9, DDX49,
DNAJC9, RPL17, PPP1R8, PWP2, NUS1, KIF23, RPS14, NUTF2, U2AF2, PDRG1, ELL, NARS1, H3C15, CENATAC, ZNHIT2, LSM7, KIF18A, MIS18A, DDX47, ATP6V1F, EP400, COPS5, PFDN2, RPL19, RBM25,
RPS16, CNOT3, DTYMK, CKAP5, TSR1, RRP12, RPL18, GPN2, SMC2, SF3B1, THOC7, NEDD8, HSPA9, DAD1, SAE1, SRP54, MARS1, FBL, PSMC5, SNW1, RPS6, TSPYL5, TINF2, RPL5, PMPCB,
PMF1, SNRPC, RUVBL2, RAE1, DDX54, RPS8, CNIH4, KANSL3, CARS1, TAF6, RAD21, URB1, EIF3G, TRRAP, CRCP, TTC27, CLNS1A, GSPT1, PCBP1, OSGEP, NUP133, EIF4A3, CACTIN, HSPA5, HDAC3,
GPN1, GTF2E1, CPSF2, TUBG1, RPL31, DDX56, EIF3E, PSMB2, CENPN, TRAPPC3, SF3B2, EXOSC6, ST20-MTHFS, SNAP23, IARS1, THAP1, CLP1, CDCA5, ARIH1, EIF2B2, MED6, VARS1, PCBP2, RPA3, EIF3I,
XRCC6, TSLIG3B, HINFP, RRS1, SNRPG, PSMD3, NOL10, NUP85, RPS12, PAM16, FAM86B1, SGO1, TPX2, IMP4, WDR74, DYNC1H1, DYNC1I2, DHX8, PSMC6, TIMM10, TRIAP1, TNPO3, SON, RTCB, PRMT5,
SLU7, RPS18, MTOR, CHERP, SMC3, RPS3A, ZPR1, USP5, MAT2A, RPS28, RPN1, WDR75, ARCN1, DHX15, DDX23, ISY1, PSMC3, PTPN23, NIFK, INCENP, SPOUT1, SNIP1, VPS41, EIF1AD, CFAP298,
CDK9, CDT1, TICRR, WDR77, IPO13, EIF3CL, ALG11, CDC37, NUP93, SNRNP27, CHD4, SNAPC3, RPL23A, NMD3, BUD23, PSMD13, CDAN1, SRP14, UFD1, CCT2, DDX55, PDCD11, LYRM4, TUBGCP4, POLR2K,
TAF5, FOXD4, SLC7A6OS, RPL35, RPS24, PRELID3B, KRR1, SMG1, SNRNP35, PCF11, LSM8, WDR5, DCTN6, EEF1A1, VPS28, MCM3AP, PSMD2, NFYC, NUF2, TBCC, TAF1C, RPP40, GINS3, DMAP1, AFG2B,
CIAPIN1, WBP11, SRSF1, SART3, PGD, CCNH, TCP1, AFG2A, NVL, RPL18A, NOC3L, FBXO5, POLD1, NOP16, CAPZB, GINS4, PABPN1, BYSL, EFL1, COPZ1, NDOR1, RFC5, MDN1, HNRNPC, GTPBP4,
TAF7, SRP19, RBM39, TANGO6, RPS25, PMPCA, H2BC11, CSE1L, WARS1, NELFB, NRDE2, WDR18, WDR55, SMN2, DDX10, DDX11, LSM3, NPLOC4, RPLP1, ZNF830, PHB1, RPL36, PYROXD1, RPL15, POLR2H,
RBM19, PREB, PHAX, CHCHD4, INTS5, POTEG, TOPBP1, COPS3, RPS19, PSMG4, RPS27A, EFTUD2, TRPM7, NMT1, CTNNBL1, EPRS1, NOL6, PAXBP1, TICAM2, NCOA4, LSM4, FIP1L1, ILF2, CMTR1, MCM4,
PRPF3, MED18, RABGGTA, ATR, NSA2, SUPT5H, SYF2, BORA, GRB2, MED22, RBMXL1, ANKRD20A2P, PSMB7, TUBA1C, CTCF, EIF3B, USP36, UPF1, PPP1R10, PPP1R2, CRNKL1, INTS7, RPP21, ABCE1, AQP7,
WDR3, PKM, DCTN5, RANGAP1, INTS4, HAUS4, CSTF1, PSMD1, DDX42, FAM25G, POLR2F, ZC3H8, MED17, MYBL2, UTP20, ROMO1, EIF2B1, NOP58, NOP56, HNRNPU, SNRPD3, PLRG1, SMG6, POLA2, RRN3,
UQCRH, UTP3, CSNK2B, PPP1R11, THOC3, GRPEL1, NSMCE3, RABGGTB, KAT8, RPS3, RPP30, SCFD1, CPSF3, H3C13, AQR, TRAPPC4, IARS2, RBBP6, PPAN, TGS1, EXOSC2, PDAP1, BMS1, MED7, NLE1,
HNRNPM, DBF4, HEATR1, TRAPPC1, POLR1B, MED1, TERF2, LETM1, EXOSC8, PRMT1, KRABD5, SEH1L, JAZF1, LSG1, NCAPH, TMED7, EXOSC3, NUDT4, NOP10, GNL2, CHORDC1, TFRC, RPL27A, U2SURP, POLR3F,
VIRMA, EIF3F, IFITM3, RPL6, PKMYT1, GAPDH, PPP4C, EBNA1BP2, SSRP1, UBAP1, EIF2B4, YARS2, ABCF1, MIS18BP1, COPS4, SUPT16H, ZNF207, ACTR2, AHCTF1, PI4KA, ARMC7, SART1, NXF1, ZNF492, RPL26,
NOP9, TUBGCP5, TTF2, RPS2, HAUS6, ACTR8, THOC5, BRIX1, MPHOSPH10, CHMP5, EXOSC5, NFYB, PPIE, ANAPC13, RSL1D1, EIF3M, SNRNP40, XRN2, TSEN2, ATL2, MCM6, ORC1, NOC4L, ELOB, DCTN3,
CIAO1, RPAP2, WDR7, VHL, PLA2G10, NUP214, UBA2, SAP18, POLR1F, TTK, PSMC1, KRI1, ATP6V1E1, ANAPC1, CENPH, CIAO2B, DDX24, CCNB1, BRF1, GTF2H4, NUP43, XPO5, PPARGC1B, SMG5, NUBP1,
WDR73, FCF1, SNAPC4, TBCD, EWSR1, KIN, TLN1, NUP88, CCT5, NOB1, STX5, TMA16, SYMPK, CEP131, PHB2, YJU2B, CHMP2A, VPS33A, HSPD1, RAD51, SMNDC1, SRSF10, EIF3H, SNRNP70, DHX9,
NUP205, PYM1, FEN1, DNAJC8, NOTCH2NLA, SPDL1, MED26, AGAP6, DPAGT1, TUBGCP3, TRAPPC11, ACTR10, ANAPC5, CSTF3, RPS23, ILF3, POLR3E, NRF1, RBM17, RNMT, COPS8, SASS6, PPP2CA, RIOK1, HYPK,
PSME1, RPP14, ESS2, RIOK2, UTP18, INTS1, ZBTB35, UBC, NAPA, DDX51, TOP3A, PPA1, PGAM1, AFG3L2, TOMM22, COPG1, PRPF4, CDK11A, SCD, TRAIP, USPL1, NHP2, SEM1, USP8, GBF1,
SRP72, ZNF559, TIPIN, DSN1, AP2M1, BOP1, WDR70, UBR4, DDX18, NOP2, PSMC2, CCDC174, GTF3A, RPL13, OIP5, GMNN, RPF1, RBBP8, KLC2, TSG101, HYOU1, RPL37A, RBBP5, RTF1, NOL9,
DDX20, PCID2, CCT8, IFITM2, TIMM44, FNTB, SEC61G, KANSL2, MCM3, MED4, UTP11, SENP6, TAF2, H2BC13, VPS18, MRPL21, CCDC59, GOLGA6A, WDR1, MIS12, SETD1A, SMARCB1, DHX33, SPRTN, FDPS,
RPS15, TXN, PABPC1, RPL38, GPS1, CTDP1, RPS27, KLF5, LAMTOR2, RGPD6, ACIN1, POLD2, PSD4, EIF3D, BRAT1, RPTOR, ATRIP, COPE, GTF2E2, SETDB1, EAF1, AURKA, SLC39A7, STARD7, PDCD2,
GMPS, TOMM40, BCLAF1, SNRPB2, RBAK-RBAKDN, EIF2B5, TSEN54, LONP1, HAUS3, GALP, GGPS1, ZC3H18, LINC03124, RANBP2, SRRM1, FMC1-LUC7L2, AK6, STX4, PPIL4, KCMF1, PPP1R7, BANP, BRD4, PPIL1, URI1,
PAK1IP1, RNPS1, NAT10, TIMM13, THOC1, NUDC, PPP4R2, MMS19, IPO7, TAF8, MED9, MRTO4, SIN3A, STXBP3, PIK3C3, PLK4, NRBP1, UBE2M, MNAT1, RPS5, NUP107, SPCS2, HAMP, DDX27, PAF1,
EEF2KMT, PFDN6, TTC1, KATNB1, GTF2F2, GET3, TTI2, GARS1, SRP68, WDR24, RPSA, CAP1, RTRAF, CHCHD1, ARGLU1, TPR, PPP6C, UBE2I, EIF5A, CENPT, ZNG1B, KAT5, LRRC37A3, GEMIN4, GOSR2,
EMC7, WDHD1, NSL1, RFC4, NOP14, EIF4G1, SUCO, SUPV3L1, LSM6, SUGP1, SNF8, GTF3C1, BANF1, MVK, PPP1R15B, SOD2, EIF4E, PES1, 729574, GTF2A1, OTOP1, HGS, BUB1, ORC6, PSMD12,
MRPL33, WDR46, CUL1, NELFA, RTF2, OR11H1, HMGCS1, TACC3, RUMY2, EEF1G, RPL36AL, SPCS3, WDR12, SNUPN, HNRNPL, OR1J1, EEF1B2, BDP1, TOE1, ACTR6, PWP1, RBBP4, RNF20, NAA15, PPIL2,
SF3B6, ZNF442, NCAPD2, LCE1C, VPS13D, CENPE, NUP98, OVOL2, EXOSC7, PRPF40A, TRA2B, SHQ1, GTF2H1, PELO, ZNF468, RAD9A, LAMTOR4, RCL1, PSMB1, EXOSC10, TIMM23, GAK, RHOQ, GNL3, ELP6,
PSMD11, NUP62, MYO1H, CPSF6, ATP5MF, RBM28, NUP160, DHX16, PTBP1, CDC73, GJA3, HAUS8, ADSL, PSMG3, TRAPPC5, RPL17-C18orf32, CDK2, POLR3D, RBM48, TMSB10, PPP1CA, RRP15, MAX, DHX36, ALG2,
NBPF3, TAMM41, INTS14, RRP7A, XRCC3, MED20, ATP6V1C1, TPP2, SDC1, GEMIN6, SLC2A1, TBCB, FARSA, NPAT, CLSPN, TUBA1B, SEC16A, GLE1, PC, ARGFX, UPF2, SACM1L, DDX46, POLR1H, COX7C,
MRPS21, VMA22, DDOST, POLR3C, SURF6, EIF6, GNB1L, OR7D4, TBCA, WNK1, OR5K2, RBM14, HMGN2, AGAP5, KIF20A, COPS2, ALG1L1P, TFDP1, PPIA, DCTN2, NDUFS5, RARS2, ERCC2, H3-3A, SFSWAP,
BCAR1, ZNF317, DDX1, RPL34, ALG14, UTP23, POP1, CMPK1, THG1L, RPL41, INTS2, TMED8, YY1, CTR9, GGTLC2, MAD2L1, SKP2, TCOF1, TTI1, IPO11, AP2S1, DDX6, MOCS3, KRTAP5-7, AAMP,
CCNK, ISG20L2, TMED2, PPP1CB, MRPL49, EAPP, CCT6A, MEPCE, POLR1E, MINDY2, RAB10, MRPL27, RNF4, INTS8, CNN2, HSPE1-MOB4, KIF18B, INO80, ANLN, CINP, RPN2, HLA-C, ZNG1C, GOLGA6L1, NUCB1,
H2AC20, RPF2, YBX1, STX18, HECTD1, ELAC2, TIPRL, KNL1, YAE1, RFC1, URB2, UBE2L3, SKP1, DCLRE1B, NUP153, VPS51, PNN, MRGBP, PDE4DIP, CENPC, EXOSC9, FAM32A, AKIRIN2, TUBB8, YEATS4,
RPE, H2BC14, NUP54, ZFP69B, H2AZ1, SKA3, H2BC4, HMGCR, CRIPTO, WTAP, NUP155, LARS1, RNF14, CEP192, ENO1, INS, CHTF8, CFL1, NOL7, ZNF382, STRN, KDM2A, RARS1, CDC40, TXNL4B,
ATP5F1B, IREB2, TIMM29, TAF12, UBE2N, RPS7, H2BC6, CDC42, MST1, LTB4R2, DNAJC11, NAA25, RPL29, MYADM, OR2M3, IPO9, METTL16, UBA52, LSM5, TPT1, RSRC2, LENG8, PPM1E, GFER, NPIPA1,
ZNF254, NAE1, CPOX, CEBPZ, SYS1, MOG, ITGB7, ABHD11, LTV1, EPN3, TPI1, CRLS1, PFN1, TMEM127, VMA12, EIF1, SMARCE1, ZNF253, TUBA3D, RPS21, DDX19A, NDUFB4, PPY, BRCA2, FGF10,
RCOR1, CCNL1, CCDC86, TMEM258, CENPA, MARS2, ARRB1, MVD, TBC1D3B, PRKRA, DENR, SRCAP, UBE2C, MED28, MCRS1, BCAN, PTTG1, DDX21, RPP38, ZFP90, VMP1, TM7SF2, TARS2, COQ4, OGFOD1,
ACTR1A, FDX2, SUMO2, CUL7, MRPL10, SKIC8, TIMM22, HMGA1, HOXD13, ISCA2, USP39, TFIP11, TSFM, BARD1, POU5F1B, RPL7L1, PIK3CA, MRPL53, ACTB, GTF3C2, PDCD7, PPP1R14B, MTRNR2L8, RPRD1B, ELP1,
ATF4, RPAP3, UBA3, FNTA, TOR2A, ZNF407, VRK1, NOL11, AMD1, PDCD6, KLHL11, PIGH, KRT10, USF2, OR4E2, OGDH, DPY19L2, H2AC12, RBM4, HJURP, PTPA, METTL17, PRPF18, MRPL45, MRPS16,
EIF4B, LRRC37B, ZFC3H1, BCL9, MZT1, RAD17, HSCB, ST20, DDX19B, TERF1, MKNK1, CYC1, KMT2D, GTF3C6, GTF2H2C, ZBTB17, ERBB2, ESF1, SRPRA, VTI1B, METTL3, SMUG1, KRTAP4-2, NDUFA2, HIRA,
ZNF676, TP53RK, RAB7A, COX17, SRSF6, MKRN1, UFM1, ELP5, TBL3, STRIP1, HMGB1, EMC3, MLST8, OR7A17, ETFB, ALYREF, OR1E2, SDHD, ARL4D, ZWINT, NPM3, RPL28, PPAT, GSTT2B, CCAR1,
WSCD2, REV3L, EPC2, CBX1, CACNB3, CWC27, TADA3, URM1, MED29, TARDBP, DMRTA2, RPL30, SGF29, STIL, GRHL2, SSBP3, FERMT2, ZNF506, WDR25, SUGT1, RTTN, CHMP4B, SRRT, NBEAL1, MRPL57,
TNNT2, CRKL, NOC2L, TELO2, CWC25, NOPCHAP1, POTEC, CYS1, RAB11A, AARS2, H2AC4, COX5B, TUSC3, DCTN4, ATP6V1D, OR6F1, UBA5, TRPV3, TBCE, MRPS11, NOS1AP, GET1, NDUFAF3, FTSJ3, DDN,
MBTPS1, LTB4R, CYCS, ANKRD36, NOM1, OSTC, MRPL4, PFDN4, CHMP1A, MANF, SLC39A5, MAPRE1, MRPS23, CIT, SYT1, RNF8, LLPH, CXXC1, NAA20, TMX2, VPS35, RFT1, MYBBP1A, GOLGA8K, STAT5A,
OR1D2, THAP11, SRPRB, AAAS, TIGD1, IMPDH2, SLC4A5, PGS1, TMEM184A, MRPL34, TTC4, PSMC4, MIEN1, NDRG2, INTS15, DYNLL1, GOLGA6L6, CFD, NFRKB, CHLSN, CDRT15P3, USP19, SRFBP1, SDHC, DNTTIP2,
MRPL55, CYB5R4, WDR33, SNRNP48, OR2T3, ZCCHC9, TRIM49C, LST1, ZNF816-ZNF321P, SDHAF2, COCH, PNO1, DIMT1, NPM1, CEP97, WBP1L, ADNP, DXO, NDE1, PPP1R3E, RNF40, HS6ST1, GMPPB, PHF12, MRPL12,
FDXR, RAD51C, GSDMA, SLC9B1, LSM12, OR4K13, TUBGCP6, PRRC2A, TP53BP1, UROD, ERCC3, MRPL19, ELP3, CYP2A13, NEK6, RIPK3, KANSL1, CENPS, CS, ARHGAP11B, RBM42, PRORP, SPATA31A6, CCT7, TIMM9,
H2AC13, MRPS27, NHLRC2, COX6C, NPIPA5, PSMD8, HNRNPUL2, BUD13, RABIF, DDX59, MRPS5, NASP, SNAP29, ICE1, SET, OR4F4, SRF, HOXC10, IFNLR1, RAB6A, EXOC7, COA7, CCDC9, TAF10, CDC6,
FRG2, IFT70A, COASY, VPS37A, DHPS, SLC1A5, ELL3, COL11A2, HEMK2, RMI1, NOL12, BRMS1L, CDC26, CPNE7, H2AX, RRP1, PRSS50, MCMBP, MED27, BAP1, NOP53, TRMT5, H2BC18, RARRES2, H2AC7,
CAMLG, DPH3, CWF19L2, COX15, COX5A, NOL8, XRCC5, MRPL43, EIF4G2, ACTR3, ZNHIT6, BCL2L2, NUMBL, NUMA1, KRT17, RAD51D, UBQLN4, RNF168, TOP1, LSM10, NDUFB6, OLFML3, SLC7A8, DIS3, CCDC78,
SEC63, THOC6, FOXM1, KRT8, PPAN-P2RY11, OR4N4, DNAJA1, WBP1, TUBA1A, NUBP2, CNP, OR4K1, SDAD1, EXOC4, KIAA1143, CEP68, ZNF687, PSAT1, H2BC15, MINDY1, UCHL5, ANKRD11, FNBP4, EXOC5, CYFIP1,
GCN1, USE1, OR8A1, TEX10, ABT1, BRD8, HSD17B12, CRACD, ANAPC10, KIF14, MED10, DHFR, TIMCC, ING3, SETD1B, GABPB1, MRPL35, USP7, SGPP1, SLC25A10, SERF2, NFE2L2, SLC7A5, RFFL, DSCR4,
GAR1, UXS1, EXOC3, UBR5, CTAGE9, GEMIN7, ZNF133, SLC39A10, PLEKHN1, DNAJA3, MRPL24, TROAP, GPAT2, DIDO1, KCNC3, STON1-GTF2A1L, HNRNPA2B1, RHOA, GTF2I, DPPA2, EDC4, SCRN2, TRNP1, RBX1, NBPF15,
BHMT2, MRPS14, TSSK4, RHEB, CSNK1A1, FAM133B, PCYT1A, OGFR, ZDHHC22, EXOSC1, MRPL39, TNS2, PCED1B
